Organism: Homo sapiens
Source: Enrichr library LINCS L1000 Chem Pert
Set type: genes differentially expressed after treatment with a drug or compound
Resource: https://clue.io/

Up-regulated or higher (87):
- ABR (ABR activator of RhoGEF and GTPase)
- ADAM17 (ADAM metallopeptidase domain 17)
- ADH5 (alcohol dehydrogenase 5 (class III), chi polypeptide)
- ADK (adenosine kinase)
- AFP (alpha fetoprotein)
- AK5 (adenylate kinase 5)
- ALDH7A1 (aldehyde dehydrogenase 7 family member A1)
- AMPD3 (adenosine monophosphate deaminase 3)
- ANKRD12 (ankyrin repeat domain 12)
- ASRGL1 (asparaginase and isoaspartyl peptidase 1)
- ATP2B1 (ATPase plasma membrane Ca2+ transporting 1)
- ATP6V0E1 (ATPase H+ transporting V0 subunit e1)
- AURKA (aurora kinase A)
- BMP8A (bone morphogenetic protein 8a)
- BRAP (BRCA1 associated protein)
- BUB1 (BUB1 mitotic checkpoint serine/threonine kinase)
- C2CD5 (C2 calcium dependent domain containing 5)
- CCKAR (cholecystokinin A receptor)
- CCL18 (C-C motif chemokine ligand 18)
- CD47 (CD47 molecule)
- CDH3 (cadherin 3)
- CEP76 (centrosomal protein 76)
- CHRNG (cholinergic receptor nicotinic gamma subunit)
- CLCA2 (chloride channel accessory 2)
- CMAS (cytidine monophosphate N-acetylneuraminic acid synthetase)
- CPD (carboxypeptidase D)
- CREB1 (cAMP responsive element binding protein 1)
- CRYGC (crystallin gamma C)
- CSF2RA (colony stimulating factor 2 receptor subunit alpha)
- CTTN (cortactin)
- CYLD (CYLD lysine 63 deubiquitinase)
- DCP1A (decapping mRNA 1A)
- DGKD (diacylglycerol kinase delta)
- DMP1 (dentin matrix acidic phosphoprotein 1)
- DSG2 (desmoglein 2)
- EOLA1 (endothelium and lymphocyte associated ASCH domain 1)
- ETV2 (ETS variant transcription factor 2)
- FRS2 (fibroblast growth factor receptor substrate 2)
- FUS (FUS DNA/RNA binding protein)
- GCAT (glycine C-acetyltransferase)
- GJB5 (gap junction protein beta 5)
- GRID2 (glutamate ionotropic receptor delta type subunit 2)
- GRIN2A (glutamate ionotropic receptor NMDA type subunit 2A)
- GSTA1 (glutathione S-transferase alpha 1)
- IGF1R (insulin like growth factor 1 receptor)
- IMPG1 (interphotoreceptor matrix proteoglycan 1)
- ITCH (itchy E3 ubiquitin protein ligase)
- ITGA10 (integrin subunit alpha 10)
- ITGB3 (integrin subunit beta 3)
- ITPK1 (inositol-tetrakisphosphate 1-kinase)
- ITSN1 (intersectin 1)
- JUN (Jun proto-oncogene, AP-1 transcription factor subunit)
- KATNA1 (katanin catalytic subunit A1)
- KAZN (kazrin, periplakin interacting protein)
- KDM4C (lysine demethylase 4C)
- KIF1B (kinesin family member 1B)
- KLHDC8A (kelch domain containing 8A)
- KRT4 (keratin 4)
- LAMP2 (lysosome associated membrane protein 2)
- LCN2 (lipocalin 2)
- MIS18A (MIS18 kinetochore protein A)
- MISP (mitotic spindle positioning)
- MLEC (malectin)
- MPZL1 (myelin protein zero like 1)
- NFATC3 (nuclear factor of activated T cells 3)
- NOTCH1 (notch receptor 1)
- NPAS2 (neuronal PAS domain protein 2)
- NPRL2 (NPR2 like, GATOR1 complex subunit)
- NR3C1 (nuclear receptor subfamily 3 group C member 1)
- NUSAP1 (nucleolar and spindle associated protein 1)
- OGG1 (8-oxoguanine DNA glycosylase)
- P2RY14 (purinergic receptor P2Y14)
- P2RY2 (purinergic receptor P2Y2)
- PGM5 (phosphoglucomutase 5)
- PHKA1 (phosphorylase kinase regulatory subunit alpha 1)
- RFC5 (replication factor C subunit 5)
- RGS9 (regulator of G protein signaling 9)
- SNCA (synuclein alpha)
- STEAP1B (STEAP family member 1B)
- STX1A (syntaxin 1A)
- SYNRG (synergin gamma)
- TBC1D1 (TBC1 domain family member 1)
- TGFBR2 (transforming growth factor beta receptor 2)
- TRIM13 (tripartite motif containing 13)
- ZWILCH (zwilch kinetochore protein)
- ZWINT (ZW10 interacting kinetochore protein)
- ZXDB (zinc finger X-linked duplicated B)

Down-regulated or lower (85):
ABCA8 ABCF1 ACBD3 ACTR5 ADAMTS2 ADAMTS8 AKAP13 ALDOB ANKRD36BP2 ANXA11 ANXA2 AP3S2 APRT ARHGAP35 ARL6IP4 ASB9 ASMT ASXL2 ATP8B4 B4GALT1 BABAM2 BAD BCAR3 BCLAF1 BTBD3
CARD8 CCDC81 CCDC93 CCT8 CD59 CD7 CD8B CDC40 CDK1 CDK10 CEP97 CHI3L1 CRB1 CRCT1 CSNK1A1 CXCR4 DEPDC5 DSP ECEL1 ELK4 ENTPD4 ERP44 ESRP2 ETF1 FNBP1
GATA3 GFRA2 GNAT1 GNPTAB GRIN2C GUSBP11 H2BC8 HADHB HAND2 HNRNPL HSPH1 IGHM ITGB5 ITGB6 LIG3 LINC00574 LONRF3 LPGAT1 MELK NRG1 POLR1HASP PRPF18 RC3H2 RIDA SLF2
URI1 XBP1 ZBTB3 ZNF821 ZNF83 ZNF839 ZNF84 ZNF862 ZNHIT1 ZP2

Set: CPC006 U937 6H-niguldipine hydrochloride-10.0
